GSE77857_1_v_2_bach2_mouse
Mus musculus (genes given as human orthologs), Harmonizome dataset RummaGEO Gene Perturbation Signatures

rnaseq strain c57bl/6 spleen sample type /variation wild naive cd8+ cells vs rnaseq d5 invitro ko stim strain c57bl/6 spleen sample type stimulation /variation bach2 / pre activated cd8+ cells (RummaGEO, )

Study: GSE77857
Link: https://rummageo.com/term-search?q=GSE77857
Set type: gene perturbation
Association: gene-gene perturbation associations by differential expression of genes across RNA-seq samples from NCBI GEO
Measurement: gene expression by RNA-seq

Increased expression (128):
PTPN12 PLEKHM3 NAA35 RAB29 EEF1B2 STMN1 GABPB2 SH3PXD2A RANBP2 ZDHHC1 ADGRG3 IKZF2 CEACAM16 ANKRD24 NUB1 H2AC19 RPF1 MIEF1 GPALPP1 MED23 PARP6 ODF2L KCTD12 CKS2 FAM193B
ABCB6 TOP2A SNX14 SUN2 C1orf21 DENND4A BRWD3 DST RNF146 ARFGEF3 MAP3K7 PTAR1 NUCKS1 CNOT9 FRMD5 FUZ GARRE1 BARD1 CTLA4 AXL ATP2B4 TMEM237 CRYL1 H3C13 FBXO4
CBX5 H1-5 ASPM CLK3 HYCC2 BORCS8 NPC1 CDCA2 NDC80 PKM PCLAF RASGRP2 TUT7 ERBIN DSEL KLHL30 PMEPA1 SGO2 P4HA1 PERP DES ALS2 TRMO LIMS1 MAN2A1
SELENOI GATA1 DOCK8 FZD5 RUMY1 KIF14 INO80D EPHB2 RAPH1 ATF4 MTNR1B SELENON ATIC C1orf159 MAP2 TRAK2 CXCR4 MAP4K2 ZNF782 SETD5 SIRT6 ECHDC1 RWDD2B KATNB1 ANKRD44
ENDOD1 TOPBP1 EID2B SIN3A MBNL3 IGSF23 SMC2 LMNB1 PRMT2IP RPL37A OSTM1 ATG9A MYBL1 CEP350 HADHA SMAD2 PID1 MCOLN2 RNF213 CTDSP1 XPR1 UBXN7 SMARCAL1 COX7A2 DDIT4
RNF123 PFKFB2 GALR3
